Gene set: AB-00-VH52_0.1uM
Species: Homo sapiens
Database: Harmonizome dataset NIBR DRUG-seq U2OS MoA Box Gene Expression Profiles
Description: Dose=0.1uM, 1-Methylcyclopropyl 4-(((5-(4-(((1-methylazetidin-3-yl)methyl)sulfonyl)-2-oxopiperazin-1-yl)pyrazin-2-yl)oxy)methyl)piperidine-1-carboxylate targeting GPR119 (Novartis, 66904955)
Link: https://pubchem.ncbi.nlm.nih.gov/compound/66904955
Set type: drug perturbation
Association: gene-drug perturbation associations by differential expression of gene following drug perturbation
Measurement: gene expression by RNA-seq

Increased expression (4):
YBX1, APRT, RPLP2, ROMO1

Decreased expression (1):
LOXL4
